SA-1459261
Homo sapiens, Enrichr library LINCS L1000 Chem Pert Consensus Sigs

Set type: genes differentially expressed after treatment with a drug or compound
Resource: https://maayanlab.cloud/sigcom-lincs/#/Download

Up-regulated or higher (247):
PRKCB HDAC9 LSP1 SELL SCARA3 TBX2 PMM2 QPCT PFN2 TSEN2 SMYD2 CLEC5A NUDT4 KRAS PDE8B VPS37C TRPS1 NFKB2 LY75 SELENBP1 ADGRL2 PRR5 PLBD1 RRS1 LPAR6
CHRDL1 TMEM100 SUB1 ACP5 RAB27A GZMH CADM1 COL4A6 EIF2AK3 FOSB HOXA5 CCL4 GBP1 VASP COL4A5 VGLL4 CRYAB MNAT1 TMEM231 MYBPC1 PLCB1 BCHE BMPR1A PPP1R15A CAPRIN2
ARHGDIB FABP7 HLA-DMA NBAS IFI44L DMD NAGK TBX3 RNF167 CD52 SFTPA2 PLAUR SASH3 EFR3A HSPB8 LTF HERC6 ANXA1 ITGA4 RHOBTB1 SLC11A2 ZNF331 TTC17 EFHC1 PTN
NCKAP1L IKBKE DEPP1 ZC2HC1A TFCP2 UCP2 TARDBP SPAG16 HLA-DOB DHRS2 TSPAN13 ACADL CXADR CXCL10 BCL2 COG7 SRSF7 WFDC2 KLRK1 CETN2 RESF1 MREG PAGE4 FLRT3 PAK1
SPIB PPM1H FN1 MIA CXCL13 ENC1 NFAT5 IRF3 FNDC3B SINHCAF ECHDC2 CSF3R BPGM AGAP1 GZMB HPGD LIMCH1 HOMER3 HS3ST1 BANK1 CLEC7A KRT17 STUB1 CYP4B1 HLA-DMB
CSTA BTK LRRC17 FAM3C ZAP70 TNFSF10 NTS SCGB1A1 TBC1D8 ID4 CSRP2 GALNT1 C5AR1 AMACR PLEKHO1 SIX1 BICD1 GSAP CST6 AP1S2 NME5 LMO4 ALOX5 GIMAP4 LSM7
ATF3 SFTPB GPNMB MAGEA12 KRT7 HLA-DQA1 HNMT NELL2 DPYD KLRF1 TGFBI GABRP BMP2 ABHD17A MLF2 APOBEC3B KCTD14 GZMA FRY GYPC CCL5 PACSIN2 DUSP2 MFSD1 GNLY
MS4A1 CTNND1 KAT2B SETBP1 LGALS2 TCIM ZBTB20 BTN3A1 SLC38A6 SLC23A2 ADAM10 TIA1 PRF1 NPIPB3 PIK3R1 PPP1CB AMIGO2 PPOX RPL10 MEF2C SDC2 PCGF3 FOXJ3 SMAD7 ERAP2
TCEAL1 NMB GNAS EFHD2 TACSTD2 CALR PIGG DET1 NRIP1 LY6E NR1D2 AKAP9 KRT18 USP18 CD84 MAGEA3 DDX11 NLRP2 VLDLR CAPN6 VPS72 HLF RCN2 ZNF274 SACM1L
ZNF124 TENT5A ZNF22 GZMK GOLGA8A PBXIP1 RBP1 MAN1C1 CHST2 CD36 CDKN2A BIK MAGEA6 HMG20B IL2RG CSRP1 NR1H2 CCDC86 CYBB POU2AF1 TSPOAP1 GUCY1A1

Down-regulated or lower (248):
ACAA2, ACAT1, ACTA2, ACVR1B, ADGRF5, AEBP1, AK4, AKR1B10, AKR1C1, AKR1C3, ALDOB, ANGPTL2, AOC1, AOX1, APOD, AQP1, AREG, ARG1, ARNT2, ASS1, ATP10B, ATP1A1, ATP5PD, BACE1, BAX,
BGN, C1S, CA2, CALCRL, CAST, CCNG1, CD55, CD99, CDH17, CDKN1A, CEACAM5, CEACAM6, CEMIP, CES2, CFTR, CH25H, CHGB, CHRNA3, CILP, CKS2, CLCA1, CLIC4, COG2, COL10A1, COL15A1,
COL17A1, COL3A1, COL5A1, COL6A2, COMP, CPE, CPS1, CPT1A, CRABP2, CRIP1, CRISPLD2, CRP, CXCL1, CXCL12, CXCL3, CXCL5, CXCL6, CYP1B1, CYP51A1, DCHS1, DCN, DDIT4, DEFB1, DHCR24, DHCR7,
DKK2, DLD, DNAJB6, DNAJC6, DPYSL2, DPYSL3, ECM1, EFNA1, EIF1AY, ELOVL4, ENOPH1, ENPP2, EPHA3, ETS2, FA2H, FABP1, FAM171A1, FAP, FBLN2, FBXO11, FCGBP, FERMT1, FNBP1, FTH1, FUT8,
G0S2, GAS6, GCH1, GLTP, GOLM1, GPA33, GPX2, GREM1, GSTM3, HAL, HEPH, HMGCS1, HMGCS2, HMOX1, HOXD1, HPX, HSD11B2, HSPA2, HSPA4, HSPA4L, HSPA5, IARS2, ID1, IGFBP4, IGFBP5,
IL6, INHBA, INHBE, INSR, IPO13, JAM2, JAM3, JPT1, KCTD3, KIF14, L1CAM, LEF1, LEFTY1, LGALS4, MAB21L2, MAP4K4, MAP7, MAPK1IP1L, MATN2, MCUB, MECOM, MEP1A, MFAP5, MMP3, MOAP1,
MUC2, MUC4, MXRA5, MYB, MYO1D, NANS, NBPF10, NINJ1, NKX2-2, NLGN4X, NOTCH3, NPTX2, OLFM1, OLFM4, OLFML2B, PCK1, PCOLCE, PCSK1N, PDGFD, PDZD8, PI3, PIK3C2B, PKP2, PLA2G2A, PLS3,
POLD4, PPP1R16B, PRDX6, PRG2, PRPF4, PRSS3, PSAT1, PTGDS, PTGIS, PTP4A1, RCAN1, RGCC, RGS10, RGS5, RHOF, RIDA, RPL36, RPS4Y1, S100A10, SCD, SCGB1D2, SERPINB4, SERPINE2, SFRP4, SLC12A2,
SLC16A1, SLC31A2, SLC39A14, SLC39A8, SLC3A2, SLC44A1, SLC7A11, SLC7A5, SLCO4A1, SPAG9, SPINK1, SPINK4, SPRY1, SRPX, STMN2, STN1, STOM, TATDN2, TBC1D16, TEX2, TFF1, THBS2, THY1, TIMP3, TIPARP,
TLK2, TMEM176A, TMEM176B, TMEM38B, TOB1, TSPAN7, TSPAN8, TUBA4A, TUBB2B, TXN, TXNIP, UGT2B15, UGT2B17, UQCRQ, VWF, WASF1, YWHAB, ZCCHC24, ZDHHC11, ZEB1, ZHX3, ZNF281, ZNF423
